Organism: Homo sapiens
Source: Harmonizome dataset CMAP Signatures of Differentially Expressed Genes for Small Molecules
Set type: small molecule perturbation
Association: gene-small molecule associations by differential expression of gene following small molecule perturbation
Measurement: gene expression by microarray

Increased expression (98):
A4GALT ACAA2 ADAM5 ADAMTS2 ALDH1A2 APOLD1 ARFRP1 ARVCF ASCL3 ASIC4 CA5B CCDC87 CCR5 CD247 CD5 CDH22 CFB CHRNA1 CLXN CYP46A1 DHRS9 DIO3 DNAH3 DSCR4 E2F1
EML2 ERCC2 FBXO31 FCN2 FNDC3A FOXF1 GADD45GIP1 GCNT4 GLG1 GMIP GP2 H6PD HOXB1 HOXC5 HPX HUS1 IL10 IL5RA ING4 KCNJ5 KIAA1614 KLHL1 LINC00652 LOC441601 LRCH4
LRRK1 LRRN3 LUZP1 MAGEA3 MAST3 MATN1 MC3R MCHR1 MGC2889 MTHFR NMNAT2 NR4A1 NSG2 NUDT2 OPCML PAX1 PAX8 PDCD1 PNMT PRDM14 PSAT1 PSMD11 RARB RBP1 REPS1
RGP1 SBNO1 SDHB SGCD SLC28A1 SLC7A7 SMO SPTLC2 STAB2 SYN1 TGM3 TMEM176A TMSB4Y TNFRSF25 TNS4 TRAC TRAF3IP2 ULK2 UNC5B VIPR2 VTN WIZ ZNF460

Decreased expression (97):
LENEP, UMOD, AXIN1, ROPN1B, WNT2, MFAP2, KIFAP3, DMBT1, WWC2, SERPINF2, PF4, CCDC121, ACBD4, ARHGEF28, NPL, GTF2H2B, SHARPIN, ZFP36, ANXA2P2, KLHL3, CBX8, SIL1, EXOSC9, XAF1, CLTCL1,
RCVRN, OR7E47P, CLEC4E, FOXRED2, CD38, SLC8B1, CKMT2, ITGA5, CCDC82, ACADS, F3, GRM2, KIR2DL3, PIN1, MACROH2A2, SLC9A5, ZXDC, ALPK1, SIT1, CHRM4, JRKL, DUSP2, WDR91, CBX7, ARHGEF3,
AQP8, SLC5A2, TBL1Y, TM4SF5, HERC3, PHC1, IQGAP2, RAP1A, CYP2B7P, SMIM14, CD180, SULT1B1, SPINK5, LIN7A, C10orf88, RNF25, PRSS2, KIR2DS1, RECQL4, RHOH, SLC6A3, ELOVL4, TOLLIP, WT1-AS, BPGM,
DNAL4, CLCN6, CAMKMT, CYSLTR2, LHX6, LGALS13, UNC93B1, KREMEN2, MAFB, CA5BP1, PRKACG, AZI2, METTL16, MS4A6A, TBC1D29P, CCDC85C, TTC33, CDK5RAP2, AMN, CDK6, SERPINB10, CD79A

Gene set: acetylsalicylic acid-315
